Ouabain (Octahydrate)_HepG2/C3A
Homo sapiens, Harmonizome dataset Tahoe Therapeutics Tahoe 100M Perturbation Atlas

Ouabain (Octahydrate) perturbation in HepG2/C3A cell line (Tahoe Therapeutics)

Set type: drug perturbation
Association: gene-drug perturbation associations by differential expression of gene following drug perturbation
Measurement: gene expression by RNA-seq

Increased expression (100):
HSP90AA1, DCBLD2, ASPH, CXCL8, HSP90AB1, GMDS, HSPH1, SAMD4A, LUC7L3, VCL, HSPA8, HSPA1B, DST, EIF2AK2, DNAJB1, STAT1, MRTFA, TRIP12, ITCH, OSBPL9, FRMD5, ARHGAP26, TXNRD1, JAG1, FILIP1L,
FAT1, BRD2, CDC7, GRB10, ITGA2, ARHGAP9, PDE4D, SVIL, ZFAND3, ATXN1, GCLC, PAPOLA, APLP2, RIGI, TRA2B, BCL2L1, RUNX1, RRAS2, YTHDF3, PITPNC1, RANBP9, REL, SFPQ, NRIP1, CCDC88A,
RASA2, HS2ST1, RBM39, PCBP2, CCNT2, UACA, FERMT1, OSMR, LPIN2, HIVEP2, CCNL1, CD83, NPAS2, LCORL, EEPD1, ICAM1, KDM6A, MCL1, CNOT1, ATP10A, NEK7, NFAT5, CHORDC1, RNF213, IFRD1,
N4BP1, SRSF6, AFF4, TOR1AIP2, RAB22A, AHR, RPL3, PLCB1, PPARD, ATP2A2, ENKUR, TLE4, RTN4, MAPK8, ITGB5, CSGALNACT2, NUP153, ABHD3, SENP5, BCLAF1, PEAK1, LUZP1, SCN9A, RALY, EIF5

Decreased expression (100):
- SERPINE1 (serpin family E member 1)
- ERRFI1 (ERBB receptor feedback inhibitor 1)
- IGF2 (insulin like growth factor 2)
- TPT1 (tumor protein, translationally-controlled 1)
- ACSL4 (acyl-CoA synthetase long chain family member 4)
- GPC3 (glypican 3)
- APOB (apolipoprotein B)
- FBF1 (Fas binding factor 1)
- RPL11 (ribosomal protein L11)
- HSP90B1 (heat shock protein 90 beta family member 1)
- RPS24 (ribosomal protein S24)
- AHSG (alpha 2-HS glycoprotein)
- A2M (alpha-2-macroglobulin)
- RPS6 (ribosomal protein S6)
- PLOD2 (procollagen-lysine,2-oxoglutarate 5-dioxygenase 2)
- DDIT4 (DNA damage inducible transcript 4)
- GAPDH (glyceraldehyde-3-phosphate dehydrogenase)
- IER3 (immediate early response 3)
- FTL (ferritin light chain)
- GDF15 (growth differentiation factor 15)
- SDC4 (syndecan 4)
- RPS8 (ribosomal protein S8)
- TF (transferrin)
- HSPA5 (heat shock protein family A (Hsp70) member 5)
- SCD (stearoyl-CoA desaturase)
- RPL34 (ribosomal protein L34)
- ENO1 (enolase 1)
- TM4SF1 (transmembrane 4 L six family member 1)
- NAP1L1 (nucleosome assembly protein 1 like 1)
- PTTG1IP (PTTG1 interacting protein)
- KLF6 (KLF transcription factor 6)
- TFPI (tissue factor pathway inhibitor)
- GNAS (GNAS complex locus)
- RPLP1 (ribosomal protein lateral stalk subunit P1)
- TRIM26 (tripartite motif containing 26)
- FN1 (fibronectin 1)
- PEG3 (paternally expressed 3)
- RACK1 (receptor for activated C kinase 1)
- ANKRD1 (ankyrin repeat domain 1)
- RERE (arginine-glutamic acid dipeptide repeats)
- RPL37A (ribosomal protein L37a)
- ROBO1 (roundabout guidance receptor 1)
- RPS3 (ribosomal protein S3)
- P4HA1 (prolyl 4-hydroxylase subunit alpha 1)
- APOE (apolipoprotein E)
- RPL35A (ribosomal protein L35a)
- RPLP0 (ribosomal protein lateral stalk subunit P0)
- ATP1B1 (ATPase Na+/K+ transporting subunit beta 1)
- RPS19 (ribosomal protein S19)
- RPS27A (ribosomal protein S27a)
- NEDD9 (neural precursor cell expressed, developmentally down-regulated 9)
- RPL12 (ribosomal protein L12)
- APOA1 (apolipoprotein A1)
- CP (ceruloplasmin)
- SPTBN1 (spectrin beta, non-erythrocytic 1)
- LOC112694756 (uncharaterized LOC112694756)
- RPL26 (ribosomal protein L26)
- BHLHE40 (basic helix-loop-helix family member e40)
- ZBTB20 (zinc finger and BTB domain containing 20)
- DSPP (dentin sialophosphoprotein)
- KDM3A (lysine demethylase 3A)
- NKD1 (NKD inhibitor of Wnt signaling pathway 1)
- TMEM123 (transmembrane protein 123)
- RPL23 (ribosomal protein L23)
- IGF2BP2 (insulin like growth factor 2 mRNA binding protein 2)
- AKAP12 (A-kinase anchoring protein 12)
- EPAS1 (endothelial PAS domain protein 1)
- STAU1 (staufen double-stranded RNA binding protein 1)
- PTPRM (protein tyrosine phosphatase receptor type M)
- ITPR2 (inositol 1,4,5-trisphosphate receptor type 2)
- ELL2 (elongation factor for RNA polymerase II 2)
- PTMA (prothymosin alpha)
- RPL31 (ribosomal protein L31)
- RPS12 (ribosomal protein S12)
- NEDD4L (NEDD4 like E3 ubiquitin protein ligase)
- NDRG1 (N-myc downstream regulated 1)
- CCL20 (C-C motif chemokine ligand 20)
- RPS14 (ribosomal protein S14)
- RRBP1 (ribosome binding protein 1)
- JMJD1C (jumonji domain containing 1C)
- PTPRF (protein tyrosine phosphatase receptor type F)
- RPS29 (ribosomal protein S29)
- EIF1 (eukaryotic translation initiation factor 1)
- MIDN (midnolin)
- ARL6IP1 (ARL6 interacting reticulophagy regulator 1)
- DLC1 (DLC1 Rho GTPase activating protein)
- EML4 (EMAP like 4)
- SEC62 (SEC62 preprotein translocation factor)
- RPS21 (ribosomal protein S21)
- ERO1A (endoplasmic reticulum oxidoreductase 1 alpha)
- ARFGEF2 (ARF guanine nucleotide exchange factor 2)
- RPL13A (ribosomal protein L13a)
- AMBP (alpha-1-microglobulin/bikunin precursor)
- MARCKS (myristoylated alanine rich protein kinase C substrate)
- RPS25 (ribosomal protein S25)
- RPS16 (ribosomal protein S16)
- RPL37 (ribosomal protein L37)
- GLG1 (golgi glycoprotein 1)
- TNRC6B (trinucleotide repeat containing adaptor 6B)
- RALGAPA2 (Ral GTPase activating protein catalytic subunit alpha 2)
